# Balicatib

Organism: Homo sapiens
Source: Enrichr library LINCS L1000 Chem Pert Consensus Sigs
Set type: genes differentially expressed after treatment with a drug or compound
Resource: https://maayanlab.cloud/sigcom-lincs/#/Download

Up-regulated or higher (245):
FKBP4, NNMT, PNISR, SYNM, RBM26, SAMSN1, CELSR1, FOXJ3, CCDC86, SUV39H1, PAK6, PCNA, GNAS, MPPED2, KRT18, ZNF532, HOXB6, DLC1, RBM6, PNN, SPP1, SMARCC2, GAPDH, PDIA4, DUSP5,
KRT7, MTRR, FBXW12, PPP1R14B, MN1, MAGEB2, TCIM, KBTBD11, PLAAT3, MT1X, MT1E, FUT1, DDX3X, NOLC1, MNAT1, HGF, PLAT, MT1H, UBE3C, MRC2, FLT3, HSPA1A, SLC30A1, ASPN, SLC20A1,
TOB1, LSM5, COL10A1, FBN2, CASP2, UCP2, PON2, C2CD5, HSPB8, TRIO, TNNT1, SMTN, HOXC10, SAC3D1, NOTCH2NLA, SLC2A6, FBLN2, LUC7L3, IL1RAP, MAN1A2, SUGP2, FEN1, MT1M, AHNAK2, NAA40,
AZU1, TPM2, LAMA5, NUCLEOLIN, TXN, PCSK5, DEGS1, MAOB, HNRNPR, BCHE, SLC16A4, MPDZ, SCAF4, RAB40B, MT1F, SIX1, SKP2, ACAA1, TUBG1, ATP1A2, PTP4A3, TNFAIP6, VPS13A, DROSHA, TRIM9,
ELAC2, GALNT2, RAB8A, MAF, KRT8, MSX1, TPSAB1, CD58, ISLR, ARHGAP29, ANKRD11, ESR1, CCL2, NDUFS6, PLCB1, ANO1, LY6E, ZMPSTE24, TTC28, MAST2, GREM1, TMEM131, TRAPPC3, ZBED2, TIMP1,
GUSB, PROCR, LDLRAD4, PTGIS, CDH5, LGSN, PRR11, EIF5B, HOXC6, PIK3C2B, SDC3, HMGN3, TSPAN13, DHX29, FOXD1, PTN, NOTCH2, AMIGO2, FRZB, TPSB2, BLVRA, CHN1, COMP, UBR4, ZNF721,
CPS1, PTHLH, SFRP4, DMXL2, PIAS3, TXLNA, DUSP6, STK32B, MRPL19, MTMR11, SLC75A1, TBL1XR1, SLK, ERLIN1, IFI27, FASTKD5, ATP8B1, DPP4, LAMP5, APLP2, TAP1, CXCL14, HNRNPA2B1, CDKN2C, KIF5B,
SLTM, BOP1, POLE2, CCL8, GOLM1, S100A11, SUSD6, CDH2, SLC24A3, TYMS, PDGFD, PDGFC, DPY19L1, SPOCK1, EVA1B, REV3L, FUT8, EML3, CILP, CTSZ, ZNF160, JMJD6, SIRT3, PLCB3, TRRAP,
OGN, DGCR8, RAMP1, DSE, AGR2, SLC4A2, PAXIP1, MXRA5, PDLIM1, ENPEP, MOK, OMD, NFIB, ZBTB20, CARD10, CNDP2, WT1, COL3A1, PEG10, CA12, TMEM100, GPM6A, GABRE, HOXB2, PCDH9,
PDLIM5, CDR2L, LAMC2, TACC2, MSLN, IL17RB, CANT1, GALNT11, NETO2, MET, DUSP7, FGF1, HSPA4L, LPCAT1, SLIT2, COL16A1, LGR4, SRRT, ANPEP, AEBP1

Down-regulated or lower (243):
S100A9 STC1 RIPK4 KRT13 MUC5AC ACTG2 TMPRSS2 NDRG2 MARCKS CASP10 MAGED2 APOA2 FHOD3 PMEL TSPAN31 OXA1L SUMO3 TUBB2A SH3TC1 GSTO1 BCL2A1 CAST APOO KLF4 TNFAIP3
YIPF5 CEBPB ABLIM1 PRKACB ADPRM LST1 COL18A1 FCN1 CHMP6 DHRS9 BMP4 DEFB1 NDFIP1 TAGLN2 SLC2A10 BCL11A DHCR24 LAPTM5 LCN2 CD300A LTF CHFR TSPAN6 SV2A ZNF140
BLVRB SOSTDC1 GCHFR S100A7 LTB RPA2 CHEK1 PTPRK MMP12 FABP7 NOX1 RHOB PI3 ENC1 ALCAM SLC25A6 ZNF274 BEX4 MDFIC DHRS2 DCT VSNL1 FPGS MAT2B RASGRP1
CLDN8 PEA15 TP53 IL7R CLCA4 FAIM AQP3 VWA5A AUTS2 PF4 PIGP SIRT5 CKB LAPTM4B LOX SLC6A14 ADD3 OXR1 TYR LRIF1 ID4 CD48 ANG CXCL3 GYPC
AP3M2 KLF2 GATA6 REEP5 CETN2 TOX3 CITED2 CRISP3 S100A8 DNTT FABP4 ANXA6 IL2RG GPSM3 MAL PYCARD FGFR4 PEG3 ALDH2 TNFSF10 PLPP3 TMEM45A USP14 ATF3 FAM107A
MDH1 CEP68 RGS4 FOXN3 STMN2 OLFM4 ARMCX2 FGFR3 HACD1 BEX3 CCNG1 LTA4H CXCL8 NMT2 ATP5PD WSB2 CXADR CLGN AHSG SLPI ID1 DHRS3 CCDC28A TMEM14B PEBP1
ADH1B IGBP1 ALDH5A1 ZNF91 KDM3A ZFP36L2 ARMCX1 COG7 SERPINB3 LITAF KIF1B PYGB GPX2 TRIM29 COMMD10 CIRBP PJA2 JUN CCNB1IP1 ASH2L SORT1 PRKCQ ID3 CEP57 IRF6
DEPP1 CYB5A FCGBP BAMBI UBE2G2 KLF9 SMARCD2 TSPAN8 NRN1 CNN2 EAPP PIK3C3 LAMP3 CSTB PDZK1IP1 ANXA11 AP1S2 VCL GPC3 RSL1D1 DUOX2 TYRP1 FCMR BEX1 CTSS
ETFB GLTP SPRR3 CD52 RIPOR2 KLF6 HNMT PLP1 NUCKS1 FHIT DSG2 NEBL CLCN3 TAF7 ATXN7L3B CD27 DLK1 PFKL LY96 CEMIP SRPRA FGGY RAB27A ADM SELENBP1
VRK3 RFNG PLEKHJ1 ENO2 FAM171A1 MCUR1 DDIT4 PTX3 SYK FZD1 LCP1 DCTD POLD4 MLH1 CORO1A CD59 CYP4B1 RMND1
